Set: CPC005 A375 6H-ki 8751-10.0
Species: Homo sapiens
Database: Enrichr library LINCS L1000 Chem Pert
Set type: genes differentially expressed after treatment with a drug or compound
Resource: https://clue.io/

Up-regulated or higher (108):
- ARL6IP1 (ARL6 interacting reticulophagy regulator 1)
- CYLD (CYLD lysine 63 deubiquitinase)
- HSPH1 (heat shock protein family H (Hsp110) member 1)
- RARB (retinoic acid receptor beta)
- CACNG5 (calcium voltage-gated channel auxiliary subunit gamma 5)
- JPT2 (Jupiter microtubule associated homolog 2)
- HNF4G (hepatocyte nuclear factor 4 gamma)
- FBXL12 (F-box and leucine rich repeat protein 12)
- PLCE1 (phospholipase C epsilon 1)
- EPOR (erythropoietin receptor)
- ZNF586 (zinc finger protein 586)
- GPR22 (G protein-coupled receptor 22)
- FOXC2 (forkhead box C2)
- REEP5 (receptor accessory protein 5)
- CACNA1I (calcium voltage-gated channel subunit alpha1 I)
- CD44 (CD44 molecule (IN blood group))
- CBLL1 (Cbl proto-oncogene like 1)
- PNLIPRP2 (pancreatic lipase related protein 2 (gene/pseudogene))
- INVS (inversin)
- REEP4 (receptor accessory protein 4)
- ESR1 (estrogen receptor 1)
- NR2F6 (nuclear receptor subfamily 2 group F member 6)
- ITGA4 (integrin subunit alpha 4)
- IGHM (immunoglobulin heavy constant mu)
- EN1 (engrailed homeobox 1)
- AURKA (aurora kinase A)
- RREB1 (ras responsive element binding protein 1)
- CCDC59 (coiled-coil domain containing 59)
- CLDN7 (claudin 7)
- KLHL26 (kelch like family member 26)
- CPD (carboxypeptidase D)
- NPEPL1 (aminopeptidase like 1)
- PTK2B (protein tyrosine kinase 2 beta)
- ZNHIT3 (zinc finger HIT-type containing 3)
- DGCR11 (DiGeorge syndrome critical region gene 11)
- SMNDC1 (survival motor neuron domain containing 1)
- NR0B2 (nuclear receptor subfamily 0 group B member 2)
- CCL25 (C-C motif chemokine ligand 25)
- HMBS (hydroxymethylbilane synthase)
- DECR2 (2,4-dienoyl-CoA reductase 2)
- HOMER2 (homer scaffold protein 2)
- CEP68 (centrosomal protein 68)
- C6orf62 (chromosome 6 open reading frame 62)
- ST3GAL6 (ST3 beta-galactoside alpha-2,3-sialyltransferase 6)
- MNAT1 (MNAT1 component of CDK activating kinase)
- SIRT3 (sirtuin 3)
- COPZ2 (coat protein complex I subunit zeta 2)
- ZNHIT2 (zinc finger HIT-type containing 2)
- CDC27 (cell division cycle 27)
- PMPCA (peptidase, mitochondrial processing subunit alpha)
- HEMK1 (HemK methyltransferase 1, mitochondrial release factors N(5)-glutamine)
- CACNG4 (calcium voltage-gated channel auxiliary subunit gamma 4)
- C11orf71 (chromosome 11 open reading frame 71)
- CCND1 (cyclin D1)
- LAP3 (leucine aminopeptidase 3)
- CCKAR (cholecystokinin A receptor)
- PKLR (pyruvate kinase L/R)
- RPL18 (ribosomal protein L18)
- MELK (maternal embryonic leucine zipper kinase)
- KIF18B (kinesin family member 18B)
- SMYD3 (SET and MYND domain containing 3)
- CHD8 (chromodomain helicase DNA binding protein 8)
- AGRN (agrin)
- EPS8 (EGFR pathway substrate 8, signaling adaptor)
- C5 (complement C5)
- CD84 (CD84 molecule)
- RITA1 (RBPJ interacting and tubulin associated 1)
- ATP2B3 (ATPase plasma membrane Ca2+ transporting 3)
- ENSA (endosulfine alpha)
- NR0B1 (nuclear receptor subfamily 0 group B member 1)
- PPCDC (phosphopantothenoylcysteine decarboxylase)
- KCND3 (potassium voltage-gated channel subfamily D member 3)
- AVEN (apoptosis and caspase activation inhibitor)
- RPA1 (replication protein A1)
- CLU (clusterin)
- CDH3 (cadherin 3)
- BSPRY (B-box and SPRY domain containing)
- NREP (neuronal regeneration related protein)
- CNTN1 (contactin 1)
- DICER1 (dicer 1, ribonuclease III)
- ZC3H7B (zinc finger CCCH-type containing 7B)
- APOC4 (apolipoprotein C4)
- UBQLN2 (ubiquilin 2)
- FLJ42627 (uncharacterized LOC645644)
- ARID5B (AT-rich interaction domain 5B)
- HSP90B1 (heat shock protein 90 beta family member 1)
- SOX11 (SRY-box transcription factor 11)
- PRCP (prolylcarboxypeptidase)
- CEP76 (centrosomal protein 76)
- UTP14A (UTP14A small subunit processome component)
- FOXRED2 (FAD dependent oxidoreductase domain containing 2)
- CCND2 (cyclin D2)
- ADCY2 (adenylate cyclase 2)
- ARHGAP33 (Rho GTPase activating protein 33)
- NPBWR2 (neuropeptides B and W receptor 2)
- PAX4 (paired box 4)
- ARHGAP35 (Rho GTPase activating protein 35)
- ZNF787 (zinc finger protein 787)
- RNF34 (ring finger protein 34)
- CCR9 (C-C motif chemokine receptor 9)
- ITM2B (integral membrane protein 2B)
- BCLAF1 (BCL2 associated transcription factor 1)
- CRBN (cereblon)
- PHKB (phosphorylase kinase regulatory subunit beta)
- MIA2 (MIA SH3 domain ER export factor 2)
- ITGB3 (integrin subunit beta 3)
- ZNHIT6 (zinc finger HIT-type containing 6)
- PHGDH (phosphoglycerate dehydrogenase)

Down-regulated or lower (28):
- ABCC5 (ATP binding cassette subfamily C member 5)
- ACSBG1 (acyl-CoA synthetase bubblegum family member 1)
- ADAMTS7 (ADAM metallopeptidase with thrombospondin type 1 motif 7)
- ALOX5AP (arachidonate 5-lipoxygenase activating protein)
- AMDHD2 (amidohydrolase domain containing 2)
- APPBP2 (amyloid beta precursor protein binding protein 2)
- ARHGAP25 (Rho GTPase activating protein 25)
- ASAP2 (ArfGAP with SH3 domain, ankyrin repeat and PH domain 2)
- ASMT (acetylserotonin O-methyltransferase)
- ASMTL (acetylserotonin O-methyltransferase like)
- BBS4 (Bardet-Biedl syndrome 4)
- BNIP3 (BCL2 interacting protein 3)
- CHN2 (chimerin 2)
- CIB2 (calcium and integrin binding family member 2)
- COL4A3 (collagen type IV alpha 3 chain)
- COX7C (cytochrome c oxidase subunit 7C)
- CPA2 (carboxypeptidase A2)
- CPSF7 (cleavage and polyadenylation specific factor 7)
- CTRB2 (chymotrypsinogen B2)
- EIF2B3 (eukaryotic translation initiation factor 2B subunit gamma)
- H2BC8 (H2B clustered histone 8)
- NRSN2 (neurensin 2)
- NRTN (neurturin)
- RFC5 (replication factor C subunit 5)
- TALDO1 (transaldolase 1)
- TANC2 (tetratricopeptide repeat, ankyrin repeat and coiled-coil containing 2)
- ZNF821 (zinc finger protein 821)
- ZNF862 (zinc finger protein 862)
